Organism: Homo sapiens
Source: Harmonizome dataset LINCS L1000 CMAP Signatures of Differentially Expressed Genes for Small Molecules
Set type: small molecule perturbation
Association: gene-small molecule associations by differential expression of gene following small molecule perturbation
Measurement: gene expression by L1000 assay

Increased expression (59):
- 1060P11.3
- ADIRF (adipogenesis regulatory factor)
- AQP9 (aquaporin 9)
- ASPN (asporin)
- ATF3 (activating transcription factor 3)
- BTG1 (BTG anti-proliferation factor 1)
- C6orf62 (chromosome 6 open reading frame 62)
- CCL2 (C-C motif chemokine ligand 2)
- CDKN1B (cyclin dependent kinase inhibitor 1B)
- CLEC2B (C-type lectin domain family 2 member B)
- COL10A1 (collagen type X alpha 1 chain)
- COMP (cartilage oligomeric matrix protein)
- CXCL1 (C-X-C motif chemokine ligand 1)
- CXCL3 (C-X-C motif chemokine ligand 3)
- CXCL8 (C-X-C motif chemokine ligand 8)
- CYP1B1 (cytochrome P450 family 1 subfamily B member 1)
- DNAJB2 (DnaJ heat shock protein family (Hsp40) member B2)
- DNAJB9 (DnaJ heat shock protein family (Hsp40) member B9)
- DUSP6 (dual specificity phosphatase 6)
- ENC1 (ectodermal-neural cortex 1)
- FABP4 (fatty acid binding protein 4)
- FOLR1 (folate receptor alpha)
- G0S2 (G0/G1 switch 2)
- GLUL (glutamate-ammonia ligase)
- GPX7 (glutathione peroxidase 7)
- GREM1 (gremlin 1, DAN family BMP antagonist)
- IL1R2 (interleukin 1 receptor type 2)
- INHBA (inhibin subunit beta A)
- INPP1 (inositol polyphosphate-1-phosphatase)
- JUN (Jun proto-oncogene, AP-1 transcription factor subunit)
- KDM5A (lysine demethylase 5A)
- KLF2 (KLF transcription factor 2)
- KRT19 (keratin 19)
- KRT23 (keratin 23)
- LOX (lysyl oxidase)
- LPL (lipoprotein lipase)
- MFAP2 (microfibril associated protein 2)
- MICAL2 (microtubule associated monooxygenase, calponin and LIM domain containing 2)
- MMP11 (matrix metallopeptidase 11)
- MT1X (metallothionein 1X)
- NFIL3 (nuclear factor, interleukin 3 regulated)
- NTRK2 (neurotrophic receptor tyrosine kinase 2)
- PCOLCE (procollagen C-endopeptidase enhancer)
- PHLDA1 (pleckstrin homology like domain family A member 1)
- PSPH (phosphoserine phosphatase)
- PTGS2 (prostaglandin-endoperoxide synthase 2)
- RAP2A (RAP2A, member of RAS oncogene family)
- RGS2 (regulator of G protein signaling 2)
- S100A12 (S100 calcium binding protein A12)
- S100A2 (S100 calcium binding protein A2)
- SCG5 (secretogranin V)
- SOX4 (SRY-box transcription factor 4)
- SULF1 (sulfatase 1)
- TCFL5 (transcription factor like 5)
- TIPARP (TCDD inducible poly(ADP-ribose) polymerase)
- TMT1A (thiol methyltransferase 1A)
- VEGFA (vascular endothelial growth factor A)
- WIPI1 (WD repeat domain, phosphoinositide interacting 1)
- WSB2 (WD repeat and SOCS box containing 2)

Decreased expression (25):
PRKCB ADI1 GADD45A PGK1 CAMK2N1 PLCB4 HOXB7 COL4A6 PIK3C2B TOX3 TGFBR3 VAV3 NPTX2 TNFSF10 ADM BLNK ABCG2 JCHAIN HOXB6 NLGN4X ERBB2 GPX3 DEFA5 SLC2A5 CD99

Gene set: BRD-K49448285_Bisindolylmaleimide IV_A549_6.0_h_10.0_um
